# LJP007 HA1E 24H-HG-14-10-04-10

Organism: Homo sapiens
Source: Enrichr library LINCS L1000 Chem Pert
Set type: genes differentially expressed after treatment with a drug or compound
Resource: https://clue.io/

Up-regulated or higher (96):
- SMARCA1 (SNF2 related chromatin remodeling ATPase 1)
- CXCL9 (C-X-C motif chemokine ligand 9)
- NAMPT (nicotinamide phosphoribosyltransferase)
- KYNU (kynureninase)
- ATXN7L3B (ataxin 7 like 3B)
- C6orf62 (chromosome 6 open reading frame 62)
- SULT1A1 (sulfotransferase family 1A member 1)
- RIPOR2 (RHO family interacting cell polarization regulator 2)
- CCR2 (C-C motif chemokine receptor 2)
- IGLV2-23 (immunoglobulin lambda variable 2-23)
- BCL11A (BCL11 transcription factor A)
- SYT1 (synaptotagmin 1)
- CHAC1 (ChaC glutathione specific gamma-glutamylcyclotransferase 1)
- STAT1 (signal transducer and activator of transcription 1)
- IGLV1-40 (immunoglobulin lambda variable 1-40)
- IGHD (immunoglobulin heavy constant delta)
- MX1 (MX dynamin like GTPase 1)
- IFRD2 (interferon related developmental regulator 2)
- SOD2 (superoxide dismutase 2)
- SHC1 (SHC adaptor protein 1)
- AKR1C3 (aldo-keto reductase family 1 member C3)
- PIGB (phosphatidylinositol glycan anchor biosynthesis class B)
- CCND2 (cyclin D2)
- AKR1C1 (aldo-keto reductase family 1 member C1)
- EGFL6 (EGF like domain multiple 6)
- AKR1C2 (aldo-keto reductase family 1 member C2)
- HDGFL3 (HDGF like 3)
- ETV1 (ETS variant transcription factor 1)
- IGHM (immunoglobulin heavy constant mu)
- ROBO1 (roundabout guidance receptor 1)
- TAP1 (transporter 1, ATP binding cassette subfamily B member)
- ZNF331 (zinc finger protein 331)
- XAF1 (XIAP associated factor 1)
- ANOS1 (anosmin 1)
- NEFL (neurofilament light chain)
- EDNRB (endothelin receptor type B)
- VAMP1 (vesicle associated membrane protein 1)
- MTARC1 (mitochondrial amidoxime reducing component 1)
- IGKV1-5 (immunoglobulin kappa variable 1-5)
- TRA2A (transformer 2 alpha homolog)
- LXN (latexin)
- TTC3 (tetratricopeptide repeat domain 3)
- IGKV3-20 (immunoglobulin kappa variable 3-20)
- CREB1 (cAMP responsive element binding protein 1)
- MDM2 (MDM2 proto-oncogene)
- IGL (immunoglobulin lambda locus)
- ID4 (inhibitor of DNA binding 4)
- SF1 (splicing factor 1)
- NQO2 (N-ribosyldihydronicotinamide:quinone dehydrogenase 2)
- SERPINF1 (serpin family F member 1)
- MXRA5 (matrix remodeling associated 5)
- OLFM1 (olfactomedin 1)
- NEAT1 (nuclear paraspeckle assembly transcript 1)
- TM7SF2 (transmembrane 7 superfamily member 2)
- HLA-DQB1 (major histocompatibility complex, class II, DQ beta 1)
- DMTF1 (cyclin D binding myb like transcription factor 1)
- SELENOP (selenoprotein P)
- LAMP3 (lysosome associated membrane protein 3)
- GPNMB (glycoprotein nmb)
- RNF144A (ring finger protein 144A)
- GYG2 (glycogenin 2)
- IL6R (interleukin 6 receptor)
- MYO5C (myosin VC)
- HERPUD1 (homocysteine inducible ER protein with ubiquitin like domain 1)
- PILRB (paired immunoglobin like type 2 receptor beta)
- NTS (neurotensin)
- CSTA (cystatin A)
- IGKV4-1 (immunoglobulin kappa variable 4-1)
- HACD1 (3-hydroxyacyl-CoA dehydratase 1)
- MPO (myeloperoxidase)
- PHIP (PHIP subunit of CUL4-Ring ligase complex)
- PBX2 (PBX homeobox 2)
- DNAJB9 (DnaJ heat shock protein family (Hsp40) member B9)
- NEBL (nebulette)
- ITGB4 (integrin subunit beta 4)
- ANKRD36B (ankyrin repeat domain 36B)
- NR4A2 (nuclear receptor subfamily 4 group A member 2)
- XIST (X inactive specific transcript)
- ARHGAP32 (Rho GTPase activating protein 32)
- NGRN (neugrin, neurite outgrowth associated)
- PECR (peroxisomal trans-2-enoyl-CoA reductase)
- IGLJ3 (immunoglobulin lambda joining 3)
- JUP (junction plakoglobin)
- BMP7 (bone morphogenetic protein 7)
- SV2B (synaptic vesicle glycoprotein 2B)
- DMBT1 (deleted in malignant brain tumors 1)
- IRS2 (insulin receptor substrate 2)
- STC1 (stanniocalcin 1)
- CPS1 (carbamoyl-phosphate synthase 1)
- CASP1 (caspase 1)
- HP (haptoglobin)
- ADH1B (alcohol dehydrogenase 1B (class I), beta polypeptide)
- SNAP25 (synaptosome associated protein 25)
- GATAD1 (GATA zinc finger domain containing 1)
- COBL (cordon-bleu WH2 repeat protein)
- RASGRP1 (RAS guanyl releasing protein 1)

Down-regulated or lower (96):
- SPARC (secreted protein acidic and cysteine rich)
- ZNF22 (zinc finger protein 22)
- SPINK1 (serine peptidase inhibitor Kazal type 1)
- EPHA3 (EPH receptor A3)
- SMS (spermine synthase)
- KCNMA1 (potassium calcium-activated channel subfamily M alpha 1)
- RPL11 (ribosomal protein L11)
- POLR2I (RNA polymerase II subunit I)
- TENT4A (terminal nucleotidyltransferase 4A)
- PGAM1 (phosphoglycerate mutase 1)
- TGFBI (transforming growth factor beta induced)
- EEF1D (eukaryotic translation elongation factor 1 delta)
- COL4A2 (collagen type IV alpha 2 chain)
- DNAJB6 (DnaJ heat shock protein family (Hsp40) member B6)
- ITGB5 (integrin subunit beta 5)
- IGF1 (insulin like growth factor 1)
- CLTC (clathrin heavy chain)
- FSCN1 (fascin actin-bundling protein 1)
- ADAMTS1 (ADAM metallopeptidase with thrombospondin type 1 motif 1)
- FOSL1 (FOS like 1, AP-1 transcription factor subunit)
- DCN (decorin)
- BNIP3 (BCL2 interacting protein 3)
- SMPDL3A (sphingomyelin phosphodiesterase acid like 3A)
- HBB (hemoglobin subunit beta)
- IGFBP4 (insulin like growth factor binding protein 4)
- ALDH1A1 (aldehyde dehydrogenase 1 family member A1)
- UCHL1 (ubiquitin C-terminal hydrolase L1)
- PYCR1 (pyrroline-5-carboxylate reductase 1)
- SH3TC1 (SH3 domain and tetratricopeptide repeats 1)
- DKK1 (dickkopf Wnt signaling pathway inhibitor 1)
- CD24 (CD24 molecule)
- HPRT1 (hypoxanthine phosphoribosyltransferase 1)
- PDGFRA (platelet derived growth factor receptor alpha)
- RNASE1 (ribonuclease A family member 1, pancreatic)
- UAP1 (UDP-N-acetylglucosamine pyrophosphorylase 1)
- NXN (nucleoredoxin)
- TAGLN2 (transgelin 2)
- FSTL1 (follistatin like 1)
- RANBP1 (RAN binding protein 1)
- MDK (midkine)
- HOXB2 (homeobox B2)
- RDH11 (retinol dehydrogenase 11)
- ENG (endoglin)
- TPM1 (tropomyosin 1)
- GLIPR1 (GLI pathogenesis related 1)
- SERPINE1 (serpin family E member 1)
- LOXL1 (lysyl oxidase like 1)
- COL5A1 (collagen type V alpha 1 chain)
- TFAP2B (transcription factor AP-2 beta)
- PGK1 (phosphoglycerate kinase 1)
- PNP (purine nucleoside phosphorylase)
- TYMS (thymidylate synthetase)
- TNS1 (tensin 1)
- ECM1 (extracellular matrix protein 1)
- RARRES1 (retinoic acid receptor responder 1)
- HMGCR (3-hydroxy-3-methylglutaryl-CoA reductase)
- PFKP (phosphofructokinase, platelet)
- GSTM3 (glutathione S-transferase mu 3)
- ADH5 (alcohol dehydrogenase 5 (class III), chi polypeptide)
- SLC16A3 (solute carrier family 16 member 3)
- C5orf15 (chromosome 5 open reading frame 15)
- CDKN2A (cyclin dependent kinase inhibitor 2A)
- XBP1 (X-box binding protein 1)
- GSTP1 (glutathione S-transferase pi 1)
- BIN1 (bridging integrator 1)
- VDAC1 (voltage dependent anion channel 1)
- AK4 (adenylate kinase 4)
- PALLD (palladin, cytoskeletal associated protein)
- HOXB7 (homeobox B7)
- CXCL12 (C-X-C motif chemokine ligand 12)
- TM9SF3 (transmembrane 9 superfamily member 3)
- IGFBP3 (insulin like growth factor binding protein 3)
- KLK6 (kallikrein related peptidase 6)
- BASP1 (brain abundant membrane attached signal protein 1)
- TFF3 (trefoil factor 3)
- PMEPA1 (prostate transmembrane protein, androgen induced 1)
- DEFB1 (defensin beta 1)
- COMP (cartilage oligomeric matrix protein)
- TSPAN4 (tetraspanin 4)
- CSRP1 (cysteine and glycine rich protein 1)
- TGFBR2 (transforming growth factor beta receptor 2)
- SEMA3C (semaphorin 3C)
- GPATCH8 (G-patch domain containing 8)
- ALCAM (activated leukocyte cell adhesion molecule)
- LPAR1 (lysophosphatidic acid receptor 1)
- NRN1 (neuritin 1)
- DAB2 (DAB adaptor protein 2)
- MACROH2A1 (macroH2A.1 histone)
- KLK11 (kallikrein related peptidase 11)
- SERPINE2 (serpin family E member 2)
- TUBA4A (tubulin alpha 4a)
- TCN1 (transcobalamin 1)
- FHL2 (four and a half LIM domains 2)
- ACTB (actin beta)
- WDR45B (WD repeat domain 45B)
- SPOCK1 (SPARC (osteonectin), cwcv and kazal like domains proteoglycan 1)
